Organism: Mus musculus
Source: Enrichr library SysMyo Muscle Gene Sets
Set type: genes differentially expressed in disease samples or models against controls
Resource: http://sys-myo.rhcloud.com/

Down-regulated or lower (300):
Abracl, Ackr3, Acot7, Acsl5, Actb, Actl6a, Actn1, ADSS, Ahcyl1, Ak2, Alcam, Anln, Anxa2, Api5, Aprt, Areg, Arf4, Arglu1, Arl4c, Arl6ip1, Arpc1b, Arpc5, Dok1, Asap1, Aspm,
AU020206, Aurka, Axl, Basp1, Bax, Birc5, Brca1, Bub1, Bub3, C1qbp, Calm2, Capg, Ccna2, Ccnb1, Ccnb2, Ccnd1, Ccnd2, Ccnf, Cd44, Cdc20, Cdc6, Cdca4, Cdca7l, Cdca8, Cdk1,
Cdk4, Cdt1, Cenpa, Cenpk, Cers2, Chst2, Cip2a, Ckap2, Cks1b, Clic1, Cmtm3, Cnn2, Col18a1, Col3a1, Col4a1, Coro1c, Cox6b2, Cpt1a, Crtap, Csf1, Csrp1, Cstf2, Ctbp2, Cttn, Cxcl12,
Cxcr4, Dck, Ddit4, Diaph3, Dlx1, Dlx2, Dnajc9, Dnmt1, Dtymk, Dusp9, Ect2, Efnb2, Elovl5, Emp1, Emp3, Epb41l2, Epb41l4aos, Epha2, Errfi1, Esd, Evi2a, Ext1, Ezh2, F2r, Fam91a1,
Fen1, Fignl1, Fkbp10, Flnb, Fmr1, Fosl1, Foxc2, Frmd6, Fstl1, G6pdx, Gar1, Gclm, Gdpd5, Gja1, Glipr2, Gm7809, Gm7846, Gmnn, Gnai3, Gnb4, Gpd2, Grk6, Gtse1, H2ax, H3f3b,
Has2, Haus3, Haus6, Hells, Hmga2, Hnrnpd, Hnrnpm, Id1, Id2, Ifitm3, Iqgap1, Itgb4, Elk3, Kctd12, Kif11, Kif20a, Kif22, Kif23, Kif2c, Kif4, Klf10, Kpnb1, Lamb1, Lasp1, Lbr,
Litaf, Lsm2, Lsm3, Lxn, Mad2l1, Man2a1, Marcks, Matr3, Mcm2, Mcm3, Mcm4, Mcm5, Mcpt8, Mdfic, Met, Mki67, Myef2, Myh9, Myl9, Myo1b, Naa38, Nasp, Ncaph, Nde1, Nek2,
Ngf, Myc, Nop58, Npc2, Nrp1, Nucleolin, Nusap1, Id3, Orc5, Orc6, Pabpc1, Pdpn, Pimreg, Pla2g4a, Plagl1, Plaur, Plk4, Plp2, Plscr1, Pmf1, Pola1, Ppib, Prc1, Prdx4, Prim1,
Prim2, Prrx2, Ptbp3, Ptger4, Ptgs1, Ptpn9, Rab34, Racgap1, Rad50, Rasa1, Rasa3, Rbm14, Rcn1, Rcc1, Rcl1, Reln, Rfc3, Rfc4, Rfc5, Rhoj, Rnf149, Robo1, Rpa1, Rpa3, Rrbp1,
Rrm1, Rrm2, S100a10, S100a6, Sct, Sdc4, Sec61a1, Sec61b, Selenoh, Selp, Serp1, Serpine1, Serpinf1, Sfpq, Sfxn1, Spp1, Sh3bgrl, Shmt1, Slbp, Slc66a3, Smad7, Smc2, Smc4, Smo, Snai2,
Snhg1, Sox4, Spdl1, Srm, Srsf2, Srsf7, Srsf9, Srxn1, Ssrp1, St3gal1, Tacc3, Tagln2, Tcf19, Tdp2, Tes, Thyn1, Timp1, Tipin, Tk1, Tmod3, Tmpo, Tnc, Top2a, Topbp1, Tpm1,
Trim28, Trim37, Trim59, Trip13, Trp53, Tspan4, Ttk, Tubb5, Txnrd1, Tyms, U2surp, Ube2t, Ugcg, Ugdh, Uhrf1, Usp1, Vcam1, Vegfa, Vopp1, Wdr6, Wee1, Wipf1, Rad51, Ywhab, Ywhaq

Gene set: MGS276 Murine prim myotube 24h diff v 0h diff GSE10424
Study: GSE10424
